Organism: Homo sapiens
Source: Enrichr library LINCS L1000 Chem Pert
Set type: genes differentially expressed after treatment with a drug or compound
Resource: https://clue.io/

Up-regulated or higher (77):
- AAK1 (AP2 associated kinase 1)
- NR3C1 (nuclear receptor subfamily 3 group C member 1)
- CMAS (cytidine monophosphate N-acetylneuraminic acid synthetase)
- SPINK2 (serine peptidase inhibitor Kazal type 2)
- RNASEH2A (ribonuclease H2 subunit A)
- DNTTIP2 (deoxynucleotidyltransferase terminal interacting protein 2)
- SLC29A1 (solute carrier family 29 member 1 (Augustine blood group))
- AKR1C3 (aldo-keto reductase family 1 member C3)
- EYA2 (EYA transcriptional coactivator and phosphatase 2)
- COQ8A (coenzyme Q8A)
- TAOK2 (TAO kinase 2)
- NRG1 (neuregulin 1)
- KBTBD11 (kelch repeat and BTB domain containing 11)
- PLXNA1 (plexin A1)
- CCZ1 (CCZ1 vacuolar protein trafficking and biogenesis associated)
- TM4SF1 (transmembrane 4 L six family member 1)
- ADGRG1 (adhesion G protein-coupled receptor G1)
- PMS2P3 (PMS1 homolog 2, mismatch repair system component pseudogene 3)
- C4BPA (complement component 4 binding protein alpha)
- EIF4B (eukaryotic translation initiation factor 4B)
- NPAS1 (neuronal PAS domain protein 1)
- ATAD2 (ATPase family AAA domain containing 2)
- ANAPC5 (anaphase promoting complex subunit 5)
- ELK1 (ETS transcription factor ELK1)
- IGFBP1 (insulin like growth factor binding protein 1)
- BIRC3 (baculoviral IAP repeat containing 3)
- POLG2 (DNA polymerase gamma 2, accessory subunit)
- APBB2 (amyloid beta precursor protein binding family B member 2)
- NOX4 (NADPH oxidase 4)
- SGF29 (SAGA complex associated factor 29)
- PLSCR2 (phospholipid scramblase 2)
- PRKG1 (protein kinase cGMP-dependent 1)
- TADA3 (transcriptional adaptor 3)
- RRAGA (Ras related GTP binding A)
- PLXDC1 (plexin domain containing 1)
- KLF9 (KLF transcription factor 9)
- GRM4 (glutamate metabotropic receptor 4)
- APOC4 (apolipoprotein C4)
- SLC30A10 (solute carrier family 30 member 10)
- LGI1 (leucine rich glioma inactivated 1)
- CALU (calumenin)
- ATP2A3 (ATPase sarcoplasmic/endoplasmic reticulum Ca2+ transporting 3)
- COCH (cochlin)
- PODXL (podocalyxin like)
- ALDH6A1 (aldehyde dehydrogenase 6 family member A1)
- KIF15 (kinesin family member 15)
- HUS1 (HUS1 checkpoint clamp component)
- HDGFL3 (HDGF like 3)
- RFPL2 (ret finger protein like 2)
- LAMP2 (lysosome associated membrane protein 2)
- LMF2 (lipase maturation factor 2)
- KLHL26 (kelch like family member 26)
- NALF2 (NALCN channel auxiliary factor 2)
- MYO10 (myosin X)
- PTPN6 (protein tyrosine phosphatase non-receptor type 6)
- TG (thyroglobulin)
- CGA (glycoprotein hormones, alpha polypeptide)
- DEPTOR (DEP domain containing MTOR interacting protein)
- ETF1 (eukaryotic translation termination factor 1)
- RFX1 (regulatory factor X1)
- SLC38A7 (solute carrier family 38 member 7)
- ZNF473 (zinc finger protein 473)
- EDA (ectodysplasin A)
- BBIP1 (BBSome interacting protein 1)
- NPAS2 (neuronal PAS domain protein 2)
- CCPG1 (cell cycle progression 1)
- SLC22A1 (solute carrier family 22 member 1)
- RFNG (RFNG O-fucosylpeptide 3-beta-N-acetylglucosaminyltransferase)
- ASGR2 (asialoglycoprotein receptor 2)
- COL4A3 (collagen type IV alpha 3 chain)
- GNAT1 (G protein subunit alpha transducin 1)
- ARHGAP28 (Rho GTPase activating protein 28)
- LOXL2 (lysyl oxidase like 2)
- ERG28 (ergosterol biosynthesis 28 homolog)
- BLK (BLK proto-oncogene, Src family tyrosine kinase)
- BRCA2 (BRCA2 DNA repair associated)
- IDH2 (isocitrate dehydrogenase (NADP(+)) 2)

Down-regulated or lower (82):
- ABCA5 (ATP binding cassette subfamily A member 5)
- ABCA6 (ATP binding cassette subfamily A member 6)
- ACSBG1 (acyl-CoA synthetase bubblegum family member 1)
- AGFG2 (ArfGAP with FG repeats 2)
- AKR1B1 (aldo-keto reductase family 1 member B)
- AKR1C1 (aldo-keto reductase family 1 member C1)
- ALG12 (ALG12 alpha-1,6-mannosyltransferase)
- ALX3 (ALX homeobox 3)
- AMACR (alpha-methylacyl-CoA racemase)
- APEH (acylaminoacyl-peptide hydrolase)
- APOBR (apolipoprotein B receptor)
- APOC1 (apolipoprotein C1)
- ARHGAP4 (Rho GTPase activating protein 4)
- ARL4C (ARF like GTPase 4C)
- ARRB2 (arrestin beta 2)
- ASIC2 (acid sensing ion channel subunit 2)
- ATP2C1 (ATPase secretory pathway Ca2+ transporting 1)
- ATP6V1D (ATPase H+ transporting V1 subunit D)
- ATXN7L1 (ataxin 7 like 1)
- BATF (basic leucine zipper ATF-like transcription factor)
- BBIP1 (BBSome interacting protein 1)
- BCL2L10 (BCL2 like 10)
- BHLHE40 (basic helix-loop-helix family member e40)
- BLTP1 (bridge-like lipid transfer protein family member 1)
- BMP7 (bone morphogenetic protein 7)
- C2 (complement C2)
- CA4 (carbonic anhydrase 4)
- CACNA1I (calcium voltage-gated channel subunit alpha1 I)
- CARMIL1 (capping protein regulator and myosin 1 linker 1)
- CCDC30 (coiled-coil domain containing 30)
- CCL5 (C-C motif chemokine ligand 5)
- CCR9 (C-C motif chemokine receptor 9)
- CD46 (CD46 molecule)
- CDK1 (cyclin dependent kinase 1)
- CDV3 (CDV3 homolog)
- CEP85 (centrosomal protein 85)
- CHMP6 (charged multivesicular body protein 6)
- CHPF2 (chondroitin polymerizing factor 2)
- COBLL1 (cordon-bleu WH2 repeat protein like 1)
- COLGALT2 (collagen beta(1-O)galactosyltransferase 2)
- CSRNP2 (cysteine and serine rich nuclear protein 2)
- CSRP2 (cysteine and glycine rich protein 2)
- CTRB2 (chymotrypsinogen B2)
- CTSD (cathepsin D)
- CYB561D2 (cytochrome b561 family member D2)
- DDIT4 (DNA damage inducible transcript 4)
- DPP6 (dipeptidyl peptidase like 6)
- DTNA (dystrobrevin alpha)
- EDA (ectodysplasin A)
- EED (embryonic ectoderm development)
- EHMT1 (euchromatic histone lysine methyltransferase 1)
- EIF2B3 (eukaryotic translation initiation factor 2B subunit gamma)
- FAM149B1 (family with sequence similarity 149 member B1)
- FAM153A (family with sequence similarity 153 member A)
- FGF5 (fibroblast growth factor 5)
- FOXA2 (forkhead box A2)
- GNA11 (G protein subunit alpha 11)
- GNA15 (G protein subunit alpha 15)
- GYG2 (glycogenin 2)
- HAVCR1 (hepatitis A virus cellular receptor 1)
- HDAC6 (histone deacetylase 6)
- HLA-DRA (major histocompatibility complex, class II, DR alpha)
- HNRNPAB (heterogeneous nuclear ribonucleoprotein A/B)
- HOXD10 (homeobox D10)
- KAZN (kazrin, periplakin interacting protein)
- LCOR (ligand dependent nuclear receptor corepressor)
- LPGAT1 (lysophosphatidylglycerol acyltransferase 1)
- NAXD (NAD(P)HX dehydratase)
- NIPSNAP1 (nipsnap homolog 1)
- NOP14-AS1 (NOP14 antisense RNA 1)
- NPC1 (NPC intracellular cholesterol transporter 1)
- NPR2 (natriuretic peptide receptor 2)
- OGFRL1 (opioid growth factor receptor like 1)
- PRKACA (protein kinase cAMP-activated catalytic subunit alpha)
- RBM6 (RNA binding motif protein 6)
- RUVBL1 (RuvB like AAA ATPase 1)
- SEC22B (SEC22 homolog B, vesicle trafficking protein)
- SH3BP5 (SH3 domain binding protein 5)
- SMNDC1 (survival motor neuron domain containing 1)
- TNIP1 (TNFAIP3 interacting protein 1)
- TP53 (tumor protein p53)
- VPS72 (vacuolar protein sorting 72 homolog)

Gene set: CPC006 SW948 6H-BRD-K57080016-80.0
